Organism: Homo sapiens
Source: Enrichr library RNAseq Automatic GEO Signatures Human
Set type: genes differentially expressed between conditions of a GEO RNA-seq study

Up-regulated or higher (250):
ABLIM3, AC013264.1, AC018738.2, AC112229.1, AC138035.3, ACCS, ACTG1P24, ADAMTS19, ADPRHL1, AMPD3, ANXA1, ANXA4, ARHGEF9, ARNT2, ARSG, AUTS2, AVIL, BBS9, BDH2, C14orf93, C22orf46P, C2CD2, C8orf48, CALCOCO1, CASP7,
CBS, CCDC102A, CCDC180, CCDC191, CD109, CDC14B, CDH11, CDK14, CDRT15P14, CHD5, CIMAP3, CLNS1A, COL11A2, COL17A1, COL27A1, COL5A1, COL5A2, COL6A2, COL6A3, COPZ2, CPNE4, CPS1, CPT1A, CSGALNACT1, CSK,
CTD-2192J16.20, DCBLD2, DDIT3, DHX37, DLEC1, DNM1, DOCK8, EEIG2, EIF5, ENPEP, ENTREP1, EPB41L4A, ERMAP, EVX1, EXOC7, EYA2, FAM111A, FAM161A, FAM227B, FAM32A, FAM86B1, FGD5, FOS, FOSB, FOXO4,
FOXP4, FREM2, FRMD4A, FUT9, GABRP, GALNT1, GOLGA6L5P, GPR143, GSAP, GUCY1B2, H4C8, HENMT1, HGFAC, HMGN5, HMOX1, HSPA6, HSPA7, ID4, IFT122, IFT27, IFT52, IGFBP3, IGFBP5, INCA1, IPO5P1,
ITGA6, ITGB8, ITPA, ITPR2, KIAA1614, KIF3C, KRTAP5-2, LA16C-306E5.2, LAMB1, LEPR, LGR6, LIAT1, LIN7A, LRRC75B, LTBP2, MAB21L3, MAGED4, MAP2, MAP4K4, MARCKS, MCCC2, MEIS3, MELTF, METAP1D, MEX3A,
MIMS2, MRPL15, MXD4, MYB, MYO5A, NAALADL2, NEK11, NES, NMI, NOLC1, NTN4, ODC1, OGFRL1, OR1J1, OSBPL5, PADI2, PALMD, PCDH19, PCLO, PER3, PHETA1, PHEX, PIK3C2G, PLCXD3, PLEKHB1,
PNPLA7, PODXL2, POLR3H, PPARA, PPIP5K2, PPP1R9A, PRMT6, PTPRD, PTPRVP, RABL2A, RABL2B, RAD23A, RBM15B, RBM43, RGS19, RHBDL3, RIN2, RMDN1, ROR2, RP11-155G14.5, RP11-15K19.2, RP11-266K4.1, RP11-864I4.1, SCARA3, SELENOP,
SEMA5B, SEMA6C, SERPINA3, SETD7, SF3A3, SH3BGRL, SHISA2, SIRT5, SLC16A6, SLC16A6P1, SLC24A1, SLC28A1, SLC31A2, SLC4A3, SLC8A1, SLITRK6, SORCS1, SOX9, SP110, SPATA12, SPATA18, SPATS2L, SPEF2, SRGAP2D, STAG3L1,
STX12, STX16-NPEPL1, SULF1, SULT1A1, SYCP2, TECPR2, THBS4, THOC7, TLE5, TNFRSF6B, TOMM22, TOP1MT, TPM4, TTPAL, UBASH3B, UGT1A9, UNC5C, USP11, UTP20, WDR45, XPC, ZCWPW1, ZDHHC16, ZFP90, ZKSCAN2,
ZMAT1, ZNF117, ZNF138, ZNF16, ZNF233, ZNF251, ZNF252P, ZNF311, ZNF33B, ZNF365, ZNF37A, ZNF43, ZNF480, ZNF600, ZNF610, ZNF616, ZNF629, ZNF658B, ZNF664, ZNF704, ZNF737, ZNF761, ZNF765, ZNF780B, ZNF845

Down-regulated or lower (250):
ABHD17C, ACSS2, ACTN4, ADAMTS2, AHDC1, AIFM2, AK2, AKAP10, AL513412.1, ALDOC, ALOXE3, ANGPTL4, ANKRD9, ANLN, ARF3, ARHGAP11A, ARHGEF4, ARID3B, ARID5A, ARL2, ARL5B, ATL2, AURKB, B3GAT3, B4GAT1,
BCAR1, BIRC3, BPNT1, BPNT2, BUB1, BUB1B-PAK6, C2orf69, CA12, CACNB4, CASP2, CCL22, CCN5, CCNA2, CCSAP, CD68, CDCA8, CDK1, CDK17, CDK2AP2, CDKN2D, CFL2, CHD1L, CIB1, CKAP2L, CKAP5,
CKS1B, CKS2, CLN8, CLPB, CNOT8, COL13A1, CRKL, CTD-2349B8.1, CXCL16, CYP1A1, DBF4, DDX41, DENND4B, DIPK2A, DLGAP5, DNAJC5, DYRK2, EBP, ECE2, ECT2, EDN2, ELL, ELL2, ENDOD1, ENO2,
EPB41L4B, EPHB3, ERRFI1, FAM110C, FAM234B, FBXO21, FITM2, FOXD1, FOXO6, FZD5, GAN, GATAD2B, GCHFR, GDF15, GLIS2, GP1BB, GPD2, GPRC5A, GPRC5C, HAGH, HIF1A, HJURP, HLA-A, HMGCR, HNRNPUL2,
HPCAL1, HSDL1, HSPB8, IARS2, IDI1, IFFO2, IGSF8, IL6R, IQGAP3, ISG20, ISM2, ITGA5, JAG1, JMJD6, KBTBD11-OT1, KBTBD2, KDM5C, KIF18A, KIF20A, KIF22, KIF23, KIF2C, KPNA2, KRT17, KRT81,
LEO1, LOX, LOXL2, MAD2L1, MAP7D2, MBNL2, MGLL, MICB, MSMO1, MT1X, MXD1, NCAPD3, NDUFB8, NEK2, NIPA1, NPC1, NUP58, OPRD1, OSGIN1, PANK4, PARD6B, PAWR, PBK, PCID2, PCP4,
PDCD10, PDK3, PEDS1, PER1, PIM1, PIM2, PIM3, PLAUR, PLEKHA8, PLIN2, PNKD, POFUT4, PPP2R5B, PPTC7, PRSS22, PRSS8, PSRC1, PTAFR, PTGES, PTTG1, PTTG1IP, RAB11FIP5, RBM15, RBM27, RDH11,
RELA, RELT, RFFL, RHOD, RHOF, RHPN2, RIOK3, RIPOR3, RNASET2, RNF223, RNF38, RP11-146B14.1, RP11-514P8.7, RP13-638C3.6, RP4-706A16.3, RUMY1, RUMY4, S1PR2, SACK1D, SAMD8, SCD, SERINC3, SERTAD2, SLC19A2, SLC25A11,
SLC25A25, SLC25A30, SLC25A36, SLC25A4, SLC2A3, SLC39A1, SLCO4A1, SMAP2, SPAG5, SPINT1, SPNS2, SPOCD1, STARD4, STC1, STC2, STIL, TBC1D20, TFF1, THAP8, TICRR, TIPARP, TMED4, TMEM165, TOP2A, TRIM16,
TTK, UBE2C, UBE2S, UBE2SP2, UBE2T, UBE2V2, UGCG, UNC5A, UPF1, USP12, UXS1, VASN, VCL, VKORC1, VLDLR, WDR45B, WDR62, WEE1, WSB2, XXYLT1, ZBTB7B, ZNF511, ZNG1B, ZNRF1, ZYX

Set: Mbnl2 Knockdown Hypoxic Breast GSE136231 1
Study: GSE136231
